Organism: Mus musculus
Source: Enrichr library HDSigDB Mouse 2021
Set type: gene signatures collected for Huntington's disease research
Resource: https://www.hdinhd.org/

Genes (411):
Abcb10, Abcf3, Abt1, Acod1, Adck2, Agpat1, Agpat2, Aimp1, Akr1a1, Alad, Alg8, Anapc1, Ap1g1, Ap1g2, Ap2a1, Ap2a2, Ap3b1, Ap3b2, Aqp3, Arcn1, Arfgef1, Arfgef2, Atg2b, Atg3, Atp2b2,
Atp2b4, Atp6v1h, Atp7a, Atp7b, Bcat1, Bcat2, Bckdk, Bub1, Bub1b, Ccdc47, Ccnh, Cdc25a, Cdc73, Cdyl, Cdyl2, Cept1, Chac1, Chac2, Chat, Chchd10, Chchd2, Chd1, Chd2, Chpt1, Cilk1,
Clcn3, Clcn5, Clpx, Cltc, Cnbp, Cnot6, Cnot6l, Copb2, Copz1, Copz2, Coq4, Coq9, Coro1a, Coro1c, Coro2a, Coro6, Cox19, Cox6a1, Cox6a2, Cpt2, Crat, Crls1, Cry2, Csnk2b, Cstf3,
Ctdnep1, Cth, Ctu2, Cyb5r1, D2hgdh, Dcaf7, Ddi1, Ddi2, Ddx46, Ddx55, Dhrsx, Dhx16, Dis3, Dpagt1, Dut, Eef1a2, Eif1, Eif1b, Eif2d, Eif2s1, Eif4a1, Emc1, Emc2, Eno1b, Eno2,
Esd, Exosc1, Exosc5, Fa2h, Faf1, Faf2, Fbp1, Fbp2, Fdft1, Fkbp2, Gale, Galk2, Galt, Gapdhrt2, Gapdhs, Gck, Gcn1, Gdpd1, Gdpd3, Glud1, Gna11, Gna12, Gna13, Gna14, Gna15,
Gnai2, Gnal, Gnao1, Gnaq, Golph3, Golph3l, Gpatch11, Gsk3a, Gsk3b, Gtf2f2, Gtf2h3, Gys1, Gys2, H2ac20, H2ac21, H2aj, Haao, Hacl1, Hagh, Haghl, Hdac1, Heatr5b, Hectd2, Hikeshi, Hk1,
Hmces, Hormad1, Hormad2, Hspa9, Htatsf1, Idh3a, Impa1, Impa2, Impact, Ipo9, Kdelr1, Kdelr2, Kdelr3, Lclat1, Lcmt1, Letm1, Letm2, Lias, Lipt2, Lpgat1, Lpin3, Luc7l, Luc7l2, Lyrm4, Maea,
Mccc1, Med31, Metap2, Minpp1, Mpc1, Mpc2, Mpst, Mrpl17, Mrps9, Mrs2, Mus81, Naa15, Naa16, Naa25, Naca, Nae1, Naf1, Ncbp1, Nmt1, Nmt2, Nob1, Npc1, Npc1l1, Nup155, Nutf2,
Nxf1, Nxf3, Nxf7, Orc2, Pcna, Pcsk9, Pdcd5, Pdpk1, Pemt, Pepd, Pex2, Pex5, Pex5l, Pfdn4, Pfkfb1, Pfkfb2, Pfkfb3, Pfkfb4, Pgls, Pgm1, Pgm2, Pgm2l1, Pgm5, Picalm, Pip4k2c,
Pip5k1a, Pomt2, Por, Ppid, Ppme1, Ppp2r2a, Ppp2r2b, Ppp2r2c, Ppp2r2d, Ppp3r1, Ppp3r2, Prelid3a, Prelid3b, Prkaca, Prkacb, Prkar1b, Prkar2a, Prkar2b, Prpf31, Psmd6, Psmd9, Ptpa, Ptrh1, Pudp, Qprt,
Rab5a, Rab5b, Rabac1, Rack1, Rad51, Rad54l, Rbm19, Rbx1, Rdh12, Rfx2, Rhoa, Rhob, Rhoc, Rmnd5a, Rmnd5b, Rpe, Rpl27, Rpl29, Rpl3, Rpl32, Rpl34, Rpl35a, Rpl35rt, Rpl36a, Rpl36al,
Rpl37a, Rpl37rt, Rpl3l, Rpl6, Rpl9, Rplp1rt, Rplp2-ps1, Rps10, Rps14, Rps21, Rps27a, Rps29, Rrm1, Rtn4ip1, Scfd1, Sdha, Sdhaf2, Sdhc, Sds, Sdsl, Sec14l2, Sec14l5, Sec23a, Sec23b, Selenoi,
Sgk2, Sil1, Sirt1, Slc16a10, Slc16a11, Slc16a12, Slc16a13, Slc16a2, Slc16a3, Slc16a5, Slc16a6, Slc16a7, Slc25a15, Slc25a16, Slc25a21, Slc26a11, Slc29a1, Slc29a2, Slc29a3, Slc29a4, Slc2a3, Slc36a1, Slc39a13, Slc39a7, Slc3a1,
Slc47a1, Slc5a5, Slc66a1, Slc7a10, Slc7a11, Slc7a13, Slc7a5, Slc7a6, Slc7a7, Slc7a8, Slc7a9, Smarca1, Smarca5, Smc6, Snap91, Sord, Sorl1, Sort1, Sptlc1, Sqle, Srp68, Srp72, Srxn1, Stx18, Stx1a,
Stx1b, Stx2, Stx3, Stxbp1, Stxbp2, Stxbp3, Taf12, Tamm41, Tango2, Tcp1, Tcp11, Tcp11l1, Tcp11l2, Tcp11x2, Thumpd1, Tia1, Tiprl, Tmbim1, Tmbim4, Tmed10, Tmed4, Tmed9, Tmf1, Tnpo1, Tnpo2,
Tomm40, Tomm40l, Top1, Top1mt, Tpt1, Trappc5, Trip13, Trit1, Tst, Ttc39a, Ttc39c, Tufm, Ube2d1, Ube2h, Ubxn7, Ugp2, Uqcrfs1, Usp14, Vamp7, Vapa, Vapb, Vdac1, Vdac2, Vdac3, Wdr45b,
Wipi1, Xpc, Xpnpep1, Xpnpep2, Xrn2, Ythdf2, Ywhae, Zcchc13, Zfand1, Zmpste24, Zpr1

Gene list: Influence Of Spt4 Deletion On Expression In Yeasts (Biological Repeat 1) GSE33497
Study: GSE33497
